Organism: Homo sapiens
Source: Enrichr library LINCS L1000 Chem Pert
Set type: genes differentially expressed after treatment with a drug or compound
Resource: https://clue.io/

Up-regulated or higher (78):
TMT1A, LDLR, NUPR1, COBL, FGFR2, N4BP2L1, CRIP1, HOXC6, HNMT, SERPINB9, PLSCR4, SCNN1A, PBLD, GADD45B, PLA1A, SELENOP, CLEC11A, CYP3A4, SH3BGRL, HBP1, TGIF1, CPS1, RAMP1, DLK1, WFDC2,
IGFBP7, GULP1, KLHL21, SLC1A1, SERPINB6, SEZ6L2, CDK19, PCK2, ATXN1, RASSF2, RAB31, GSN, CREBL2, SLC2A10, APOBEC3B, ABHD4, SEPTIN10, CLU, YPEL5, MAFB, DAB2, LMO2, KIF20A, TFPI2, CCNG2,
CHN2, NTS, KCNE4, F13A1, TPP1, MARCKS, POLR1D, HMOX1, JADE2, SLC16A4, IFI27, PEG3, RNASE4, AZGP1, BEX1, TACC1, RPS27L, PLEKHA5, SAT1, FCGRT, KLHDC2, SLC7A7, RTN2, MAN2B1, IL17RB,
RBM47, HMGB2, PYCARD

Down-regulated or lower (69):
- TLCD3A (TLC domain containing 3A)
- MMP12 (matrix metallopeptidase 12)
- ELOVL6 (ELOVL fatty acid elongase 6)
- SLC2A1 (solute carrier family 2 member 1)
- ENO1 (enolase 1)
- CA2 (carbonic anhydrase 2)
- F3 (coagulation factor III, tissue factor)
- SPON1 (spondin 1)
- CHI3L1 (chitinase 3 like 1)
- FHL1 (four and a half LIM domains 1)
- PEG10 (paternally expressed 10)
- CYCS (cytochrome c, somatic)
- PNP (purine nucleoside phosphorylase)
- ITGB1BP1 (integrin subunit beta 1 binding protein 1)
- SPRY1 (sprouty RTK signaling antagonist 1)
- IGHM (immunoglobulin heavy constant mu)
- NOLC1 (nucleolar and coiled-body phosphoprotein 1)
- BNIP3 (BCL2 interacting protein 3)
- IL7R (interleukin 7 receptor)
- S100A8 (S100 calcium binding protein A8)
- AREG (amphiregulin)
- LPL (lipoprotein lipase)
- PCDH9 (protocadherin 9)
- SRM (spermidine synthase)
- H4C3 (H4 clustered histone 3)
- PRPF4 (pre-mRNA splicing tri-snRNP complex factor PRPF4)
- KRT6B (keratin 6B)
- CXCL8 (C-X-C motif chemokine ligand 8)
- TPSB2 (tryptase beta 2)
- SPRY2 (sprouty RTK signaling antagonist 2)
- ARL4C (ARF like GTPase 4C)
- TMX2 (thioredoxin related transmembrane protein 2)
- G0S2 (G0/G1 switch 2)
- MRTO4 (MRT4 homolog, ribosome maturation factor)
- BZW2 (basic leucine zipper and W2 domains 2)
- CCDC86 (coiled-coil domain containing 86)
- NOC3L (NOC3 like DNA replication regulator)
- NOP16 (NOP16 nucleolar protein)
- SLC43A3 (solute carrier family 43 member 3)
- CHST2 (carbohydrate sulfotransferase 2)
- PPP1R3C (protein phosphatase 1 regulatory subunit 3C)
- PLIN1 (perilipin 1)
- SFN (stratifin)
- IGHD (immunoglobulin heavy constant delta)
- TFRC (transferrin receptor)
- IFRD2 (interferon related developmental regulator 2)
- FABP5 (fatty acid binding protein 5)
- TPSAB1 (tryptase alpha/beta 1)
- AKR1C3 (aldo-keto reductase family 1 member C3)
- MYH11 (myosin heavy chain 11)
- PPAT (phosphoribosyl pyrophosphate amidotransferase)
- MRPL12 (mitochondrial ribosomal protein L12)
- GADD45A (growth arrest and DNA damage inducible alpha)
- ATF3 (activating transcription factor 3)
- HMGCS1 (3-hydroxy-3-methylglutaryl-CoA synthase 1)
- HBEGF (heparin binding EGF like growth factor)
- NDUFAF4 (NADH:ubiquinone oxidoreductase complex assembly factor 4)
- IDH3A (isocitrate dehydrogenase (NAD(+)) 3 catalytic subunit alpha)
- TGFA (transforming growth factor alpha)
- CPA3 (carboxypeptidase A3)
- PCCB (propionyl-CoA carboxylase subunit beta)
- CCT2 (chaperonin containing TCP1 subunit 2)
- HMGCS2 (3-hydroxy-3-methylglutaryl-CoA synthase 2)
- MYBL2 (MYB proto-oncogene like 2)
- PFKP (phosphofructokinase, platelet)
- NME1 (NME/NM23 nucleoside diphosphate kinase 1)
- DPP4 (dipeptidyl peptidase 4)
- ODC1 (ornithine decarboxylase 1)
- IGL (immunoglobulin lambda locus)

Gene set: LJP006 BT20 24H-sirolimus-3.33
